Organism: Homo sapiens
Source: Enrichr library LINCS L1000 Chem Pert
Set type: genes differentially expressed after treatment with a drug or compound
Resource: https://clue.io/

Up-regulated or higher (117):
SMC1A, CA14, SYNGR3, CYP2A6, KIF5C, PRCP, ATXN10, EN1, ACSBG1, CALM1, CNPY2, CCR9, EPHX2, NUSAP1, ASPN, HERC6, COL8A2, NMT1, MAIP1, IER3, CROCC, NUDT7, CLDN7, CREB1, PCLAF,
BCR, CRABP2, RADX, ZRSR2, GULP1, DIAPH1, ADH5, CAPN10, ARHGAP35, CPS1, F11R, SORBS3, CHMP1B, C6orf47, LARP1, ITPR1, ASRGL1, HSD17B11, CASP6, HCRTR2, PTK2B, QTGAL, RAP1GAP, HLF, CGGBP1,
KNG1, ERLIN1, AKR1B1, RAC2, DSG2, NPM1, CYB5A, ITGB5, AKR1C2, C5, ARHGEF3, CYLD, CHRNG, C11orf71, CHD1L, CLPX, BATF, SLC5A6, CACYBP, BCLAF1, ZSCAN16, ATP12A, CD99, FAIM, ASIC2,
PGRMC1, LDB3, DYRK1B, JPT2, ELAVL1, UTP14A, CARMIL1, ZZEF1, CAST, SH3BP5, BAHCC1, EP400, HNF4A, CAT, IGFBP1, GABRB3, SLC25A46, CCDC22, ERAP1, ATP2B1, DBT, RBM15B, ZSCAN12, CHEK1, PRKAG2,
ZYX, CHRNA9, DTL, CENPS, GZMA, CDC40, CDHR1, NPHP4, OCM2, ATP11A, ATP2C1, FOXF1, VWA7, ATP2B3, COL1A1, HDAC1, CCL25

Down-regulated or lower (55):
ABCC8, ABCD1, ADI1, AFF1, ANKRD2, AP3S2, ARAP3, BBIP1, BCAP29, BLMH, C19orf53, CAST, CD7, CDK10, CLN5, CLUL1, COL2A1, COL4A3, COPB2, CTNNA1, CTSE, CYP2E1, DCTN3, DFFB, DNAH3,
DOCK6, DPT, EGFR, EPRS1, FRK, GATA2, GINS3, GNAT1, GP2, IFT74, IL16, ITFG1, JMJD7, LOC100170939, MAP2K2, MELK, METTL4, NCR3, NFKBIB, NPAS2, OXCT1, PSME2, RAB27A, RPAP1, SCP2,
SLCO5A1, TAF6, TDRD3, TEAD3, XK

Gene set: CPC015 HEPG2 6H-cgp 71683 hydrochloride-10.0
